EPHB2 knockdown 96h A549
Homo sapiens, Enrichr library L1000 Kinase and GPCR Perturbations

Set type: genes differentially expressed after knockdown, knockout, mutation or overexpression of the named gene
Resource: https://clue.io/

Up-regulated or higher (300):
OPRK1, TUBB7P, FASTKD4, FLT4, DOP1A, NPR3, GPR162, LUZP2, FAM90A1, CARD14, CCNA1, NBR2, MCAT, XRCC1, TTC23, LOC647070, HOXD11, ZSWIM1, TRPM3, ARL4D, TBXA2R, EPO, JAK3, CDH7, PDIA6,
SUMO4, ACSBG2, TCFL5, UBE2O, FBP2, NR2C2, CD300C, SLC5A7, HDLBP, PCDH11X, USP3, PSMB10, XIAP, ANGPTL8, PIGB, ASIC1, BMX, ZNHIT6, IFNW1, CREG1, SLC4A5, AGAP2, MC3R, CABP2, RPL23AP7,
DMP1, PLA2G7, LOC257152, BACH1, ZBTB39, TRIM48, VAMP2, TRMT44, GPR4, GRIK1, SEMA3B, KHDC1L, CSHL1, TBX5, ST7L, TMEM259, TSHB, GHRHR, EFNB1, KRTAP4-7, PPFIA3, MYH15, RNASET2, GRIN2C, HAUS5,
SLC19A4P, RABGAP1, REM1, HNMT, MROH9, GCM1, HOXD9, RPS13, BPESC1, HCG26, GNRHR, RFPL2, GABPB1-IT1, ARHGEF12, NUP42, LRRTM2, BOLA1, TRMT61A, TRAPPC6A, PGK1, CHD2, OR10H1, TBC1D17, PRKACB, DKFZP434C153,
CMKLR1, TPST1, NR1H4, SERPINA3, FRMPD1, PPIAL4A, PID1, NCKIPSD, NSUN7, LETMD1, SMPDL3B, CYRIB, DNAAF1, F11, B3GALT5, SPOCK3, ASMT, KIF17, CNNM2, JHY, RALYL, PHOX2B, EEF1A1, RRP8, TRIT1,
TRIM52, PYCARD, ALDOC, ZNF205, AMZ2, PARVB, PPP1R17, PTPRH, ZNF480, PLOD1, BEAN1, OPRPN, MTHFD2L, NPHP1, FAM204A, PPIEL, METTL5, ZNF562, GATB, OSGIN1, ZFTRAF1, ZNF75D, F2RL2, FAM3A, GABRG3,
PHB2, DHDDS, ZMAT5, WDR70, EPB41L5, CSF2, PLEKHJ1, MRPS18C, TRAV8-3, KNL1, ABCD4, ANKRD12, C5AR2, ANGEL2, FOXK2, PEMT, SUPT4H1, OCLM, ZNF3, PIK3R2, OR7E87P, TXNIP, LINC00837, CFAP410, S100A2,
PALMD, RASGRP2, YBX1, GRM7, CYLC1, GPR45, POM121L2, VPS50, GPR137, MTMR8, RPS9, RARS2, LOC100506935, NME7, COQ4, NAT9, PLCH1, PBOV1, CYP2C18, SLC30A4, LOC157562, ERC1, CATR1, RNF122, RGSL1,
NAT8B, ARSD, ORC4, PPARGC1A, A4GNT, PPARA, SDHD, RBPJL, EPN1, DIAPH2-AS1, ZNF287, IL7, PCDHGB5, ARHGAP32, ACKR5, RPL23A, EEF2KMT, TIAM2, LINC02249, TBX4, CLTA, MAGEB4, LOC100507164, SCO2, CHAT,
OR3A3, ADRA1A, NELFE, PFDN6, H2AC15, EXOSC1, NPHP4, CRCP, CASP10, LINC00588, RNF17, ZNF835, UFD1, TOX4, LAMB4, KCND2, GABARAPL3, EEF1G, ELF5, SIRT5, DENND2D, TBXT, AP3S1, CADPS, FKBP6,
ZNF446, SS18L1, PPARD, MRNIP, CPLX2, OR7C2, TESPA1, TF, FETUB, MAGOH, OSR2, RYBP, ZFPL1, MAML3, FERRY3, NALF1, CCHCR1, GCNT4, DVL2, GPR88, OXTR, CDCA4, KIF24, ZNF493, ADGRG3,
SLC6A5, EIF4A2, KRTAP9-9, GNG13, NOS1, B3GNT4, LOXL1, BLZF1, NSUN5P2, NRXN1, PLA2G2E, SNAP91, PCDHB17P, IGSF9B, PARP11, STK10, OR2W1, RND2, WIPI1, UBQLN3, IPO8, PHLPP1, RALGDS, ARPC5L, NIPBL

Down-regulated or lower (300):
QPCTL, PSMA2, PHAF1, TNK2, WDR4, ARG1, KIF2A, KPNA1, ADAM20, SIRPB1, MAPK3, HMGB1, RIF1, STEAP4, SEMA7A, GPN3, PSMA1, TNFSF10, PTPRG, LTA4H, SP140, DMAC2, PAPSS2, CCT2, DKFZP434A062,
CCNT2, ZSCAN12, CLDN11, CRYGA, TRPC7, GSTO1, TPSG1, RAB6A, PRSS1, RAF1, TPSD1, LOC729799, TNS2, SEPTIN11, MMP17, COPS5, TFDP3, NECTIN1, TRIM21, FOXM1, GPD2, PROCR, ENTPD2, KIF18A, CDK13,
CHRNA6, SCNN1B, GPR32, ABCF2, TGFBRAP1, BMPR1B, GLI1, STX12, KANSL2, CCDC134, MRTFB, RAB11FIP5, ING3, ADAMTSL2, CACNB1, PHKA1, LIMD1, LINC01963, RAI1, CLDN14, HROB, ZNF324B, PAK2, HIC1, ZBTB7A,
TRBC1, GTF3C2, TNFSF8, FAM215A, CPA1, KCNAB3, POP1, FGF17, ANKRD2, PTPN12, CROCC, KRT33B, SLC13A2, OPA1, POLR2H, DHX58, RUNX2, P2RX5, ADD1, OR10C1, NTN3, SPTBN5, PTPN21, ACTR2, BRD7P3,
TIMCC, MAK16, PPP2CB, TOP6BL, PSMD13, ARHGEF17, FAM168A, DUX1, EIF5A2, MINAR1, CRX, FGF6, LRRC20, ADAM30, TMPO, RPL39, ZBTB1, PYGO1, PCDHA5, LIMK1, GPR25, SCTR, GPR135, CORO7, NCOA3,
CAPN10, ZNF613, LDLRAP1, COL7A1, ZGPAT, SRPX2, CNTNAP2, SCN4A, KCNH2, EIF2B1, HIF1A, KLHL22, PLK1, CCDC40, SART3, ASPH, KCNK7, CEACAM3, PLK4, GDF15, AKAP10, DHRS12, AFF1, CNTRL, MAP4K4,
TASOR2, HIVEP3, EEF1AKMT2, ARHGAP35, EML4, DIAPH2, FBXO41, IGHV5-78, MSN, USP27X, PEAK1, BRF1, ANXA2P3, CCL24, SLC25A42, DCAF4, MLEC, CDKN2A-AS1, ZHX3, SKIC3, ZNF202, HMGB3P1, POLR3K, LOC254896, KLHL20,
CRYGC, PRKN, CRYBB3, NABP2, EXOSC2, DCAF7, IPO9, TNFSF11, TUBGCP3, MOSPD2, PTGDR, PGK2, PDE8A, PPAT, OPRL1, CYB561D2, SGF29, MSL2, GSTT4, LRRC36, HSBP1, IFNA6, HECTD4, DRD4, STX10,
SYNJ2, RPS23, CDC7, MYH13, LRRC14, ATP6V1B2, RS1, TBX19, PCDHB6, MGAT5, CATSPERG, GABPA, TET3, LY86, SMCP, SLC39A2, PRKAG1, C1orf159, CDK2, SUCLG2, CA14, TIAM1, IL3, ZMYM4, RPL41,
SLC2A5, AOC2, CALM2, PDE11A, CTNNA3, FCN2, GGCX, TACC1, SYNE1, GRM1, AVL9, TMEM109, PRPS1, BORA, FAM114A2, ANKRD28, CHRNE, TPM1, CNGB3, CRTAP, ASF1B, DVL1, TSSK1B, IL36A, MPRIP,
TBC1D13, CTCF, DSTN, EPCIP, THOC7, RNPS1, UBA3, PNMA2, AKAP7, TUBGCP2, FCHSD2, LILRA5, MAGED2, CHRND, ADAM19, IKZF1, UMPS, SMARCC2, UNG, ZNF35, CLEC4M, IGHG1, KIDINS220, ATG10, S100A6,
ST8SIA2, VWA7, ECEL1, NDUFB3, CTRC, RPL3L, SGK2, CDX4, PTK6, TIA1, SNORA21, MEX3C, PYY2, GUCY2D, ADRA1B, WDR74, PSMB5, TRIM3, RRH, CUL3, TMC7, CNIH3, FGFR1, SIM1, TRPV4
